# NFE2L2 KO MOUSE GSE18344 CREEDSID GENE 1260 DOWN

Organism: Mus musculus (genes given as human orthologs)
Source: ChEA3 benchmark signatures
Content: genes that go down after a single transcription factor is knocked out, knocked down or overexpressed (GEO study)

Genes (402):
SRC, NECTIN2, HSPG2, CXCL13, DBP, HEPACAM, UNC93B1, HSF4, CNN1, TEAD3, TST, GPR137, SSBP4, RETN, CAPN1, TINAGL1, CD37, CYTH4, CLEC4D, CR2, PALM, CD79A, CTDNEP1, LIPG, TOGARAM2,
MRGPRF, HSPB1, AOX1, ZBTB7B, BCL3, RING1, HMG20B, MPP2, GNAI2, MARK2, FOXP4, LYPD2, HGS, VPS72, CPA3, CLIP2, PIP5K1C, SBF1, ADIG, ARAP1, B3GNT7, HS6ST1, MS4A1, DERL3, SELENOW,
DMPK, NPR1, ENO2, SORBS3, CSF2RB, PGD, NCLN, CITED2, SLC7A11, FBRS, BCR, RASIP1, VARS1, CEBPB, CTXN1, IGHG3, GJB2, CAMSAP3, PLIN4, SOCS3, MAP7D1, SNAI1, SELENON, CUEDC1, HVCN1,
ARHGDIA, RARA, PDLIM4, SLC25A23, NFE2L2, IGHG1, ZMIZ2, FOXJ1, GRK2, TMEM45B, IRF2, HNF1B, SMOC1, PKN1, VAT1, GPR35, IL21R, KLHDC8B, LPAR3, VASP, EIF4EBP2, IGFBP4, CBLC, SF3A2, ABCD1,
TMEM231, GDF15, KCTD17, MIDN, CIDEC, JUNB, ZFP57, TBC1D13, PARVG, GLTP, ADIPOQ, PLEKHO2, CD22, MAPKAPK2, FMNL1, ACE, SKI, COQ8B, SPIB, PER1, FABP7, CEP250, MAP4K1, WDTC1, SHB,
ATP13A2, UBE2O, XAF1, CXCR5, MAN2B2, ITGA5, ZFP36, SEPTIN1, SEMA4D, B3GNT3, HSPB7, CD19, PPP1R37, AP2A1, SP2, BPIFB1, NBL1, MKNK2, CIC, SLC11A1, STEAP3, DOK3, TICAM1, EMILIN2, TGFB1,
SH2B3, CTDSP1, OSGIN1, RAVER1, NFIC, GGT1, GPX2, ARHGAP33, ADGRG1, MTCH1, TMEM184B, PODXL2, ADAMTS4, IRF5, AMZ1, NQO1, MAPRE3, TFF2, PITPNM2, IGFBP3, UBQLN4, ALPK2, SMTN, SLC39A4, SFN,
SMAP2, BCAM, R3HDM2, CSK, SPRR1A, SERPINE1, TXNRD1, FETUB, EPN1, LRP5, GP2, SYVN1, HPCAL4, PPARD, CD79B, TRIM3, BLVRB, LTBP4, MOCS1, BRI3, ADORA1, KLF2, AREG, ANPEP, E2F4,
CYP26B1, TRIM47, TRIOBP, FKBP8, ALPL, MYO18A, NPL, ADAMTSL5, PCDH1, IGFBP2, TBC1D22B, COX4I2, LTBR, PDK2, POU2AF1, JUP, CARM1, SCAF1, MAN1B1, COMT, NPEPL1, ACSM1, ATXN2L, SSH3, TESK1,
CDK18, AOC3, SOX13, SPEN, GPSM3, DGAT2, AGPAT1, IRF2BP1, MARCO, LIPA, BBOF1, BPIFA1, UBAP2, RALGDS, PGLYRP1, MMP15, PPP6R1, CNOT12, WBP2, SHC1, CNPY3, PIANP, SLC25A1, RNF128, WDR83OS,
ATF5, POLR2A, PDGFB, KCNK2, ACOX2, COL1A1, VEGFB, HPN, SLC16A3, TRIM32, COL15A1, CHPF, MMP9, CFD, PLOD3, SERPINH1, PTPN23, ADAM15, RAC2, SERPINA10, ANXA11, PTGFRN, GZMK, REG3G, NOTCH3,
CDC34, RELB, ADAP1, TOMM6, CDH16, CORO2B, SIPA1, FBF1, THEM6, ARHGAP10, GPRC5A, LFNG, SNCG, STS, FAM110A, NKX2-1, NNAT, CDR2L, VAMP2, DNASE1L3, ATP6V0A1, VPS52, LBH, ME1, THY1,
GSTM2, NR1D1, KRT80, PCGF2, CXXC5, IRF7, DTX3, ANXA8, SHANK3, NCOR2, ORM2, ACTN1, TPPP3, RNU7-1, ITLN1, MAP3K11, ARL8A, SCAMP4, MEIS3, TMEM163, MCOLN3, IL36G, PTMS, ACSF2, GSTM1,
OSM, LRFN4, RARG, FLT4, SLC27A2, NUMBL, MAFB, STAC2, CXCL5, PLSCR3, DOT1L, SAMD4B, RGS11, THNSL2, TBC1D10C, BAK1, NYNRIN, CREB3L1, FTO, CXCL17, CWC22, EHMT2, APLNR, CCDC40, SYTL1,
PADI4, SCNN1A, JAK3, TNXB, FURIN, MAZ, TLE5, CD99, MRTFA, ALDH18A1, ATG9A, RBM38, CLN6, MICAL2, PLTP, SUSD2, PLA2G4B, RBCK1, PLEKHG5, NFKBID, KMT2B, IL6, PNLIPRP1, LENG8, HYOU1,
NHERF2, PLPPR2, NCDN, REEP6, ZC3H12A, MINK1, IGSF8, UBL7, PPP1R18, CHD3, IGLC2, ITGA3, BCAT2, SOD3, SPI1, DPP9, UBALD1, SLC7A5, TTYH3, NIBAN2, TMEM106C, LGALS3BP, CEBPA, ORM1, GIT1,
FCMR, RPS6KA4
